Organism: Homo sapiens
Source: Enrichr library LINCS L1000 Chem Pert
Set type: genes differentially expressed after treatment with a drug or compound
Resource: https://clue.io/

Up-regulated or higher (48):
ISYNA1 STK39 CD47 ECD BNC2 PROS1 CNOT7 CYTH2 PTK2B APOF TRIM13 EBP DR1 CAMK2B CRYZ LOC440434 ASMT CLEC4A GNL3L DUSP7 ELP4 DPF2 TAFAZZIN ABCC3 LOXL1
FRS2 ELAC2 AGK APRT MISP BTN3A3 ERG28 DLAT KCNA6 KCNF1 ATP9A CLASP2 MEIS3P1 NVL EI24 ADCY2 ARL6IP4 MSX1 PPFIBP2 KLF9 ADRA1A CBLL1 SPR

Down-regulated or lower (31):
CALHM2, DIAPH1, AKR1B1, CHRNA5, ST3GAL5, AP1M2, KNL1, NUSAP1, CNOT6, ATP5PO, NREP, CPNE3, CCDC33, CCDC40, ZNF586, ZSWIM1, ARHGAP25, CEP85, HSPH1, GP2, DKFZP547G183, BATF, ASPH, EMP1, CNOT4,
MELK, HOXA10, BMP1, HLTF, KIF14, EED

Gene list: CPC004 MCF7 6H-wortmannin-10.0
